Organism: Homo sapiens
Source: Harmonizome dataset CM4AI KOLF21J CRISPRi Gene Perturbation Atlas
Set type: gene perturbation
Association: gene-gene perturbation associations by differential expression of gene A following perturbation of gene B
Measurement: gene expression by RNA-seq

Increased expression (212):
ITGAL, CD6, C11orf91, C11orf96, HNF4A, BMX, ARHGAP36, ALOX5AP, LTB, C8orf48, RNASE12, OAZ3, HLX, EIF2S3B, C1QTNF1, SMIM22, SPDYE6, LBHD1, MAP1LC3C, LOC122539214, ADAT3, CCDC198, GPR149, CHRFAM7A, CFHR3,
KNG1, PDE6C, COL20A1, OR52H1, GPR55, CARD16, GAST, BSND, CELA3A, LCN15, KCNE1, MPL, PRSS41, BMP3, FAM181B, PRR22, TECTB, C3orf22, UBE2U, CASP4, TM4SF20, PRL, SLC25A45, KCNJ4, PAX2,
SIGLEC1, MYOM2, IL23R, GPR6, FPR2, ZNF705B, MYEOV, OR9H1, STMN4, MYH6, C1orf74, LTB4R2, ST6GALNAC1, ROPN1L, TBXT, ANKRD40CL, TENT5D, GCNA, TBC1D3I, PRR20G, SPMIP9, GATA3, MROH5, C1orf87, ITK,
PMIS2, OR51B5, FCER2, CACNA1S, DMBX1, AWAT1, MYH13, SH3TC2, RNF113B, TBX3, MYOT, EXOC3L4, CDKN2A, ALG10B, SPMAP1, SOST, ACKR1, GNA15, SHOX2, NXNL1, AQP8, QNG1, CTAGE4, MKRN3, SLC6A17,
MYF6, TFAP2B, SUN3, LPAR5, OR1B1, FOSB, CIDEC, KRT15, WFIKKN2, TEX19, AKNAD1, CDH19, APOC4, HSD11B1, POU4F1, HLA-G, KCNA5, CNR2, SMPD3, LRRC26, SIDT1, LHX5, IBSP, TRIM55, CGB2,
CYP26B1, ANKS4B, UTS2R, CHIT1, CTXN3, AMN, ITGAD, SLITRK6, WFDC10A, HHIPL2, PPP1R3G, GREM1, TEX38, KCNJ15, LRRC31, BIN2, GRAPL, CGA, FUT3, CSF1R, KIF12, AREG, RBP4, CD33, MNX1,
EBI3, ANGPTL6, C1QTNF2, SYT1, POLA2, TMEM102, MDM4, MSH2, RHCG, ANO5, HACD2, SMPDL3B, TUBG2, FDX1, IPO8, SUGP1, PHACTR2, HIF1AN, FKBP10, SRP19, TNNI3, INA, EEF1AKMT3, NFIX, CD226,
MLF1, TMEFF1, PLSCR1, SHISAL2B, KIZ, NTNG1, ABT1, ZNF7, KPNA7, TSPAN8, CD68, FLRT3, SEMA4G, INPP1, CYP27B1, SLC27A5, ANKRD27, STX4, PLEKHG2, BEND5, ZCCHC4, CENPB, C8orf74, TICRR, C22orf15,
PBDC1, NBR1, IRAK1, FN3KRP, GFOD2, POLD2, SLC24A3, PKN2, H3C4, INO80C, FAM107A, SULT1A2

Decreased expression (105):
- APOBEC3G (apolipoprotein B mRNA editing enzyme catalytic subunit 3G)
- CEACAM19 (CEA cell adhesion molecule 19)
- LIF (LIF interleukin 6 family cytokine)
- ZNF319 (zinc finger protein 319)
- TCEAL1 (transcription elongation factor A like 1)
- SLC22A6 (solute carrier family 22 member 6)
- CHRDL2 (chordin like 2)
- POU5F2 (POU domain class 5, transcription factor 2)
- TEX46 (testis expressed 46)
- ATG4A (autophagy related 4A cysteine peptidase)
- CYP4Z1 (cytochrome P450 family 4 subfamily Z member 1)
- ZNF471 (zinc finger protein 471)
- ANKRD42-DT (ANKRD42 divergent transcript)
- OR2AG2 (olfactory receptor family 2 subfamily AG member 2)
- SH2D6 (SH2 domain containing 6)
- RTL5 (retrotransposon Gag like 5)
- RAG1 (recombination activating 1)
- SPRR2F (small proline rich protein 2F)
- PLCZ1 (phospholipase C zeta 1)
- LENG1 (leukocyte receptor cluster member 1)
- UROC1 (urocanate hydratase 1)
- POMC (proopiomelanocortin)
- LOC390937
- IGFL4 (IGF like family member 4)
- PLA2G4D (phospholipase A2 group IVD)
- EDN1 (endothelin 1)
- MR1 (major histocompatibility complex, class I-related)
- OR52N2 (olfactory receptor family 52 subfamily N member 2)
- ERICH6B (glutamate rich 6B)
- TRIM54 (tripartite motif containing 54)
- EPHA5 (EPH receptor A5)
- GPR150 (G protein-coupled receptor 150)
- PHOX2A (paired like homeobox 2A)
- P2RX1 (purinergic receptor P2X 1)
- AQP5 (aquaporin 5)
- RLF (RLF zinc finger)
- GAL (galanin and GMAP prepropeptide)
- TLNRD1 (talin rod domain containing 1)
- SNAP47 (synaptosome associated protein 47)
- TST (thiosulfate sulfurtransferase)
- LSM14B (LSM family member 14B)
- LGR4 (leucine rich repeat containing G protein-coupled receptor 4)
- LAT (linker for activation of T cells)
- NTF4 (neurotrophin 4)
- TCIRG1 (T cell immune regulator 1, ATPase H+ transporting V0 subunit a3)
- STPG1 (sperm tail PG-rich repeat containing 1)
- ELMOD2 (ELMO domain containing 2)
- DIAPH3 (diaphanous related formin 3)
- TAB2 (TGF-beta activated kinase 1 (MAP3K7) binding protein 2)
- EVA1A (eva-1 homolog A, regulator of programmed cell death)
- ABITRAM (actin binding transcription modulator)
- CDNF (cerebral dopamine neurotrophic factor)
- HYPK (huntingtin interacting protein K)
- SYNDIG1L (synapse differentiation inducing 1 like)
- PPIB (peptidylprolyl isomerase B)
- ZNF284 (zinc finger protein 284)
- GPRASP1 (G protein-coupled receptor associated sorting protein 1)
- SKIC3 (SKI3 subunit of superkiller complex)
- MGST2 (microsomal glutathione S-transferase 2)
- DSEL (dermatan sulfate epimerase like)
- BCAN (brevican)
- RAB42 (RAB42, member RAS oncogene family)
- PPARA (peroxisome proliferator activated receptor alpha)
- SLC17A5 (solute carrier family 17 member 5)
- MYBBP1A (MYB binding protein 1a)
- FKBP6 (FKBP prolyl isomerase family member 6 (inactive))
- MYT1L (myelin transcription factor 1 like)
- EPHB1 (EPH receptor B1)
- ITLN2 (intelectin 2)
- KDM6B (lysine demethylase 6B)
- EGFR (epidermal growth factor receptor)
- APOLTP (apolipoprotein lipid transfer particle homolog)
- NBEAL2 (neurobeachin like 2)
- OGA (O-GlcNAcase)
- GPKOW (G-patch domain and KOW motifs)
- HNRNPC (heterogeneous nuclear ribonucleoprotein C)
- LSG1 (large 60S subunit nuclear export GTPase 1)
- ETV5 (ETS variant transcription factor 5)
- BTN3A1 (butyrophilin subfamily 3 member A1)
- PYCR2 (pyrroline-5-carboxylate reductase 2)
- NR1H2 (nuclear receptor subfamily 1 group H member 2)
- ZNHIT2 (zinc finger HIT-type containing 2)
- ZNF594 (zinc finger protein 594)
- SLC24A4 (solute carrier family 24 member 4)
- BAMBI (BMP and activin membrane bound inhibitor)
- MSANTD3 (Myb/SANT DNA binding domain containing 3)
- WDR6 (WD repeat domain 6)
- LZTS1 (leucine zipper tumor suppressor 1)
- USP5 (ubiquitin specific peptidase 5)
- ALDH9A1 (aldehyde dehydrogenase 9 family member A1)
- LRP5 (LDL receptor related protein 5)
- TFDP2 (transcription factor Dp-2)
- ANKRD36B (ankyrin repeat domain 36B)
- PRADC1 (protease associated domain containing 1)
- FOXP4 (forkhead box P4)
- SLC25A30 (solute carrier family 25 member 30)
- SUMO3 (small ubiquitin like modifier 3)
- DNAJC21 (DnaJ heat shock protein family (Hsp40) member C21)
- PSD (pleckstrin and Sec7 domain containing)
- NKAPD1 (NKAP domain containing 1)
- PBX4 (PBX homeobox 4)
- NMRAL1 (NmrA like redox sensor 1)
- TIMM23 (translocase of inner mitochondrial membrane 23)
- SLC8B1 (solute carrier family 8 member B1)
- RNF43 (ring finger protein 43)

Set: RPS6KA4
ribosomal protein S6 kinase, 90kDa, polypeptide 4. This gene encodes a member of the RSK (ribosomal S6 kinase) family of serine/threonine kinases. This kinase contains 2 non-identical kinase catalytic domains and phosphorylates various substrates, including CREB1 and c-fos. Alternate transcriptional splice variants of this gene have been observed but have not been thoroughly characterized. [provided by RefSeq, Jul 2008] (NCBI Entrez Gene Database, 8986)
